Set: LJP005 MCF7 3H-NVP-BEZ235-1.11
Species: Homo sapiens
Database: Enrichr library LINCS L1000 Chem Pert
Set type: genes differentially expressed after treatment with a drug or compound
Resource: https://clue.io/

Up-regulated or higher (50):
- TDRD12 (tudor domain containing 12)
- COL5A1 (collagen type V alpha 1 chain)
- FBN1 (fibrillin 1)
- FOXO3 (forkhead box O3)
- GPRC5A (G protein-coupled receptor class C group 5 member A)
- TSC22D3 (TSC22 domain family member 3)
- PLBD1 (phospholipase B domain containing 1)
- VNN1 (vanin 1)
- ARID4B (AT-rich interaction domain 4B)
- MAFB (MAF bZIP transcription factor B)
- SAT1 (spermidine/spermine N1-acetyltransferase 1)
- BRD8 (bromodomain containing 8)
- SYNGR3 (synaptogyrin 3)
- BLNK (B cell linker)
- LAMP5 (lysosome associated membrane protein 5)
- CCR1 (C-C motif chemokine receptor 1)
- IGF1R (insulin like growth factor 1 receptor)
- HBP1 (HMG-box transcription factor 1)
- H2BC5 (H2B clustered histone 5)
- BNC2 (basonuclin zinc finger protein 2)
- STX1A (syntaxin 1A)
- KIF20A (kinesin family member 20A)
- SEMA3C (semaphorin 3C)
- HNRNPD (heterogeneous nuclear ribonucleoprotein D)
- CENPE (centromere protein E)
- CCNG2 (cyclin G2)
- NEAT1 (nuclear paraspeckle assembly transcript 1)
- SH3BGRL (SH3 domain binding glutamate rich protein like)
- ABCC5 (ATP binding cassette subfamily C member 5)
- PLP2 (proteolipid protein 2)
- CDKN1B (cyclin dependent kinase inhibitor 1B)
- ERBB2 (erb-b2 receptor tyrosine kinase 2)
- IGFBP5 (insulin like growth factor binding protein 5)
- MAN1A1 (mannosidase alpha class 1A member 1)
- H2AC6 (H2A clustered histone 6)
- COL1A1 (collagen type I alpha 1 chain)
- PBX3 (PBX homeobox 3)
- TOP2A (DNA topoisomerase II alpha)
- PHKA1 (phosphorylase kinase regulatory subunit alpha 1)
- IFI44L (interferon induced protein 44 like)
- CXCL12 (C-X-C motif chemokine ligand 12)
- MX1 (MX dynamin like GTPase 1)
- PDCD4 (programmed cell death 4)
- SCYL3 (SCY1 like pseudokinase 3)
- OGT (O-linked N-acetylglucosamine (GlcNAc) transferase)
- KDM3A (lysine demethylase 3A)
- MX2 (MX dynamin like GTPase 2)
- GUSBP3 (GUSB pseudogene 3)
- GPM6B (glycoprotein M6B)
- NREP (neuronal regeneration related protein)

Down-regulated or lower (55):
TCEAL9, DACH1, MBNL2, TPM4, SEL1L3, GRPEL1, LSM6, NR2F6, PLK1, CEACAM1, RGCC, HSPA1A, ADRB2, PODXL, TNNC1, FST, MMP12, NCK1, RGS2, UBE2S, BAG3, ALDH3A2, CDC25A, HEY1, PTGDS,
ACTC1, SERPINB5, SLC39A8, ID3, ST6GAL1, TNC, SNAI2, CSTA, SPP1, MSMO1, SPEN, RBP4, RRS1, EFEMP1, GBP1, H4C3, TUBB6, MUC16, C3, THBS4, MAT2A, F3, PRDX2, SDF2L1, BBOX1,
NES, FOLR1, TCF4, ABLIM1, SATB1
